Acetaminophen-486 mg/kg in Corn Oil-Rat-Liver-3d
Rattus norvegicus, Enrichr library DrugMatrix

Set type: genes differentially expressed in rat or human cells and tissues after a compound
Resource: https://ntp.niehs.nih.gov/drugmatrix/

Up-regulated or higher (304):
Aadac, Abcc3, Abhd8, Acaa2, Acad8, Acly, Acox2, Acsl4, Actr10, Aifm1, Akr1d1, Akr7a3, Alb, Amfr, Ankrd13c, Apoe, Arf4, Arl1, Arl6ip5, Atp5mc3, Atp5pb, Atp5po, Atp6ap2, Avpr1a, Bcap31,
Bet1, Bkgd, Bri3, C17h6orf62-ps1, C1h11orf58, C1qbp, C2, C8b, C9, Ca3, Calm2, Canx, Cbr4, Ccdc80, Ccz1, Cd302, Cdc42, Cdc50a, Cdca8, Cdk1, Cdk9, Cdkn2c, Ces1c, Cfi, Churc1,
Cks1b, Clpx, Cmc1, Commd10, Commd8, Cops4, Cox7a2l, Cox7b, Cr1l, Creg1, Cul3, Cyb5b, Cycs, Cyp2a2, Cyp2c22, Cyp51, Cyp7a1, Dars1, Dctpp1, Ddc, Ddn, Depp1, Dlat, Dnajc15, Dnajc9,
Dpys, Dram2, Dstn, Dusp11, Dynll1, Echdc2, Eif3h, Eif4e, Emc2, Emc3, Enpep, Erlin1, Erp29, Fabp1, Fads1, Fahd2a, Fam98a, Fasn, Fbxo9, Fkbp11, Fth1, G3bp2, G6pc1, Gabarap, Gadd45gip1,
Gbe1, Gc, Gfm1, Gk, Glod4, Glyatl2, Gnb1, Gnpnat1, Gsta2, Gstm1, Gsta3, Gstp1, Hacd2, Hadh, Hao2, Havcr1, Herpud1, Hmgn1, Hnrnpk, Hsd17b6, Hspe1, Ilk, Insig2, Isyna1, Itih3, Itih4,
Ivns1abp, Kdelr2, Lhpp, LOC120101643, LOC685548, Lrpap1, Lsm5, Ltap1, Lyplal1, Macroh2a1, Mat1a, Mat2b, Mbl1, Mdh2, Me1, Mgmt, Mgst1, Mmp14, Mrfap1, Mrpl11, Mrpl17, Mrpl27, Mrpl28, Mrpl41, Mrps12,
Mrps7, Mtarc2, Mtch2, Mterf4, Mtx2, Mxd3, Myd88, Ndufa10l1, Ndufb11, Ndufb5, Ndufb7, Ndufv2, Nedd8, Nipsnap1, Nme1, Nme2, Nnt, Npm1, Nqo1, Nr1h4, Nsdhl, Nudt21, Nudt7, Orm1, P4hb,
Park7, Pdcd6ip, Pdia3, Pdia4, Pebp1, Pemt, Pgam1, Pgcka1, Pgrmc1, Pitpnb, Pitrm1, Plau, Pmpca, Pnpt1, Pnrc1, Pon1, Pon2, Ppa1, Prdx4, Prim1, Psma6, Ptgr1, Rab38, Rack1, Ran,
Rbbp7, Rbis, Rbm25l1, Reep6, RGD1561181, RGD1564906, RGD1565157, Rnase4, Rnaset2, Rnf139, Rpl10a, Rpl18, Rpl21, Rpl23, Rpl32, Rpl39, Rpp14, Rps10, Rps17, Rps19, Rps20, Rps3a, Rps5, Rps6, Rps8,
Rpsa, Rrm1, S100a16, Sar1b, Sdcbp, Sdf2l1, Sdf4, Sec11a, Sec11c, Secisbp2l, Selenof, Selenoh, Selenop, Selenow, Serp1, Serpina10, Serpina3c, Sesn1, Slc10a1, Slc40a1, Slc4a1, Snrnp25, Snrpel1, Sod2, Sparc,
Spcs3, Spp2, Srek1ip1, Ssr1, Ssr3, St3gal6, Stmn1, Sub1, Sult1b1, SULT1C1, Sult1e1, Swi5, Tacr1, Tceal9, Tcp1, Tent2, Tfrc, Timcc, Timm23, Timm8a1, Tm9sf2, Tmed10, Tmed2, Tmed7, Tmed9,
Tmem97, Tnfrsf9, Tram1, Trappc13, Tsc22d1, Tsc22d3, Tubb4b, Tubb5, Txn1, Txndc12, Ubl3, Ufsp2, Ugdh, Ugp2, UGT1A6, Ugt2b15, Unc50, Upb1, Urod, Use1, Uso1, Vdac2, Vdac3, Vmp1, Washc3,
Xirp1, Yipf5, Yrdc

Down-regulated or lower (296):
C1qa, Tst, Cisd1, Adi1, Fam120a, Prdx1, Prodh2, Hp, Msrb1, Hal, Slc25a25, Rcl1, Tmem150a, Cpb2, Fetub, Pttg1ip, Anpep, Pabir1, Wbp2, Elp2, Kmt2b, Ehhadh, Capn15, Trir, Ttn,
Pex5, Cd63, Serpini2, Cideb, Dusp2, Lamp2, Pigr, Sert1, Foxa2, Furin, Cxxc5, Atp5mc1, Gjb1, Slc22a1, Cd14, Pmvk, Stard10, Hmga2, Pnp, Slc22a7, Gucy1b2, Aldh3a2, Lipc, Cyp2c6, Asic3,
Ddx6, Alad, Serpina3m, Sdhb, Slc22a18, Ndufa3, Lamtor1, Gamt, Pbld1, Id3, Serpina3n, Cdh17, Agt, Hspa8, Trim28, Hacl1, Icam1, Selenbp1, Cyb5a, Glul, F10, Abcc6, Stmp1, Baat, Rpl6,
C3, Hhex, Mvd, Clu, Dgat2, Fmo1, Agpat2, Dnase1l3, Clta, Abcb11, Cbs, Plg, Lamtor2, Ppdpf, Anapc11, Vegfa, Cxcl12, Lrp1, Hspa5, Mtarc1, Retsat, Ephx2, Naxd, Pc, Rida,
Fabp7, Acadvl, Iah1, Tars1, Cyp3a18, Ninj1, Cd74, Eef1b2, Sumo3, Bsg, Slc66a2, Etfb, Gda, Map2k5, Arap1, Inhbe, Adipor2, Wfdc2, Pck1, Hectd1, Os9, Stac3, Cyp2c11, Slpi, Chpt1,
Ndufa5, Helz2, Tmem14c, Ldhal1, Tagln2, Smad5, Cmbl, Prph, Rbp1, Slc27a2, Apcs, Srrm2, Papss2, Csrp1, Slc38a3, Apoa5, Gnmt, Ibsp, Lcat, Serpind1, Pgap6, Abca8a, Hpn, Kank1, Perp,
Adra2b, Tor1a, C13h1orf115, Hrg, Tmub1, Dcxr, Gckr, Prkd3, Pxmp2, Fads2, Atp5f1d, Cmtr1, Rraga, Mpst, Adamtsl4, Nr1h3, Mrps5, Msmo1, Pecr, Amacr, Urah, Btg2, Tm4sf4, Tmem205, Nit1,
Azgp1, Ang, Ldha, Tat, Tmem256, Cela1, Psma1, Marchf6, Serping1, Grhpr, Nrep, Abhd14b, Cth, Slc25a30, Phlda3, Plpp3, Acsl1, Psmd3, Zfp36l1, Hprt1, Acta2, Cavin3, Ier2, Plbd2, Mif,
Cp, Tpt1, Psmb3, Tln2, Fbp1, Sult2a1, Ndufb8, Ephx1, Cyp3a23-3a1, Ypel3, Ftcd, Npc2, Fgb, Glod5, Cyp4f6, Csad, Fos, Dus1l, Rpl12, Sigmar1, Mpnd, Nptxr, Isca2, Asgr2, Mvk,
Rab29, LOC100125365, Banf1, HSD3B, Apoa1, Apoa2, Ghdc, Kcna2, Khk, Dmgdh, Tmem176a, Pah, G0s2, C4bpa, Apoc1, Ndufs7, RGD1565889, Tbca, Cyp1a2, Lman1, Acadm, Sars1, Mpp1, Slc6a13, Dnajc3,
Rpl10, Vkorc1, LOC120102456, Rps15, Eci3, Cox5a, Rarres2, Mrps35, Akr1a1, Cyp2e1, Cebpa, Ubqln1, Cpn1, Mcee, Inmt, Atf3, Shmt2, Osgin1, Ncln, Katnbl1, Spon2, Oxa1l, Col18a1, C1qb, Abi1,
Rrp7a, Atp5f1a, Gstt3, Cdo1, Dohh, Bckdhb, Stbd1, Vtn, Slc19a2, Vps51, Atp5mc2, Prodh1, Eif5, Proc, Uqcrc2, Psmb4, Etf1, Pklr, C5l1, Pts, Ctdsp1
